Organism: Homo sapiens
Source: Enrichr library LINCS L1000 Chem Pert
Set type: genes differentially expressed after treatment with a drug or compound
Resource: https://clue.io/

Up-regulated or higher (57):
ACSL1, ADH1B, ADIPOQ, AKR1C1, AKR1C2, ALDH3A1, AMDHD2, AQP3, ASS1, CAPN1, CD44, CD9, CDH2, CDK2AP1, CLPX, COL1A1, CXCL12, CXCL9, DEPTOR, ESRRG, FABP4, FADS1, GPM6A, GREM1, HPGD,
IGHM, IGKC, IGKV1-5, IGKV4-1, IGLL3P, JUP, KRT7, LMO2, LPL, LRRC17, LTF, MAN1A1, MDK, MUC1, NTS, OXTR, PHLDA1, PPARG, PPL, PTX3, S100P, SCD, SERPING1, SLPI, ST6GAL1,
TFF1, TM7SF2, TNC, TPD52L1, UGT2B28, YTHDF1, ZMYM2

Down-regulated or lower (32):
IFI27, CX3CR1, SH3YL1, KCTD12, SCG5, VIM, AOC1, PLBD1, APLP2, PRKCD, BHLHE41, KDM3A, PELI1, IL32, SLC16A3, ADGRL2, SERPINA1, RNF128, VNN1, TARP, FGL2, BTG2, MYC, TOMM34, ZNF395,
MTMR11, SPINK1, EIF5A, MAPKAPK3, PTPRN2, TM4SF1, IPO13

Gene set: LJP007 MCF7 24H-SB-525334-3.33
